DTL
Homo sapiens, CM4AI KOLF21J CRISPRi Gene Perturbation Atlas, Harmonizome

Up-regulated genes (24):
CFAP300, CYB5R2, DMRTA1, FBXW9, GJC3, GNG11, GOLGA6D, HLA-B, ITGB5, KLF8, LRP2BP, MOGAT1, PAMR1, PHC2, SERPINF1, SLC25A13, SLC25A27, SPDYE5, TAP2, TTC13, ZFYVE26, ZNF614, ZNF689, ZNF691
